Genomics Non-Nf2 Meningioma Development GSE156211 6
Homo sapiens, Enrichr library RNAseq Automatic GEO Signatures Human

Study: GSE156211
Set type: genes differentially expressed between conditions of a GEO RNA-seq study

Up-regulated or higher (250):
ECSCR, SEMA5A, LY6K, KRT80, TFF3, LMO2, ZFY, HBEGF, DUSP4, BEX4, YBX3, CLSTN2, NRARP, PTGIS, CRACDL, TBXA2R, AGT, DYSF, USP9Y, CARD10, TEK, ADAMTS15, FAM107B, ABLIM1, DSC3,
GPC4, FHIP1A, CABLES1, SETBP1, PPM1H, CLMN, GALNT1, MTND4P12, LYPD1, DDX3Y, NUTM2E, KISS1, UTY, OMD, COLGALT2, MFAP5, YOD1, PDE10A, EIF1AY, MYRF, RP11-692N5.2, COL4A4, KRABD1, FLRT3, ARL4C,
CPPED1, SHROOM3, FAM171A1, MAMLD1, TUFT1, BACH1, PAWR, TACSTD2, BTBD3, CFAP95, MIDN, PECAM1, APBA1, KIF21A, TNFRSF21, STRBP, PLCL2, SDC2, HAPLN1, ALX4, DSC2, MMP10, PLPP4, FOXD1, SOCS2,
ANKRD33B, ST6GAL1, ST6GALNAC3, THEM6, TRIM67, TBC1D8, PLXND1, AKAP12, FAM43A, KLF16, ART4, FGF18, BCAR1, CELF2, NAALAD2, ZNF702P, CHST15, SCAMP5, ENDOD1, FHL1, ARHGAP28, CCDC88C, FGL2, EPB41L3, ERBB4,
TLL1, HEY1, SH3BP5, JAG1, DMD, MARCHF4, TLCD4, LBH, FSTL3, FJX1, FLVCR2, SMAD7, AGR2, RP11-169K16.8, IL2RB, ILDR2, MTCO3P22, LRRN1, STK40, FABP5, MARCKS, SAMD4A, WWC1, TLE1, PLAC8,
SESN2, TCF7L2, KRT8P18, FLT1, FLRT2, MID1, CLCN4, ABTB3, IL18, TPD52, BANK1, NEDD4L, ITGB4, TXLNGY, FOXA1, ANKRD20A7P, SPOCK2, RP11-259P6.3, NMU, PIK3CG, EGFLAM, ADCYAP1, PALMD, NPBWR1, FRAS1,
PRSS23, GNA14, PODXL, TJP2, PLEKHA7, SEMA3E, UNC13D, STAC, NOG, CPS1, HCLS1, RNF19B, TGFB2, TMEM204, ARHGAP29, TPM1, LAMA5, PDGFC, RPS4Y1, CNTNAP3, TINAGL1, HHIP, CADPS2, NR2F2, ARHGDIB,
RP11-1212A22.1, TIAM2, SUSD5, LGR4, GSTM1, ARHGAP45, RNF144B, MEX3B, LRATD2, GDF6, CNTNAP3B, PDE3A, SOX7, ABCB1, SERPIND1, ADRA1B, CPA4, SOX17, ZFHX3, AR, DMRTA1, CRY1, KDM5D, B3GNT7, FOXC2,
KAZN, CELSR1, TLR4, ARHGAP26, PLCE1, NCAM1, MTND4P24, TIPARP, PHACTR2, ITM2A, CH17-296N19.1, TBX15, TDRD1, PNMA2, RIPK4, CCNJL, MEGF6, SIX1, SLC7A5, MSX1, NHSL1, PCLO, FZD4, ANXA8L1, KRT7,
CDH8, ERAP2, GREM1, GOT2P3, ID4, SEMA6B, GRAMD1B, CBLN2, AGTPBP1, CDH5, ANKRD18A, THBD, SHC3, LIPH, EDA, CBS, ACTN4, TBC1D4, NID2, KLF5, AFF3, SIX2, NDRG4, NTN4, INPP4B

Down-regulated or lower (250):
ABCC3 ABLIM3 AC004556.1 AC011043.1 ACTG1P20 ADD1 ADGRE2 ADORA2BP1 AGA AGPAT3 AKR1C2 ALDH1A3 ALDH2 ALKBH1 ANGPTL1 ANGPTL2 ANPEP APOL1 APOL2 APOL3 APPBP2 ARHGAP22 ARHGEF25 ATP10A ATP5PDP3
B2M B3GNT9 BACE1 C1orf21 C1QTNF1 C1R C1S CAMK4 CAPN1 CAPN5 CCDC25 CCN4 CD4 CD68 CEP19 CERCAM CH17-8C20.5 CHRM2 CLEC11A CLEC14A CLEC2B CLMP COPZ2 CPT1C CRAT
CRELD1 CRYBB2 CTSB CTSH CYP2R1 CYP4V2 DDO DEMA1 ECHDC2 ECM1 EEF1GP1 EFEMP2 EHD3 EIF3C ELMOD1 ELP3 EMID1 ENPP2 EPHB2 FAM111A FAM162B FAM228A FBLN2 FBLN5 FMOD
FOXF1 FPR1 G0S2 GABBR2 GALNT12 GATD3 GCNT1 GFPT2 GLDN GLT8D2 GNG2 GSPT1 GSR GSTM2 GSTT1 GSTT2B H6PD HAND2 HAS2 HIP1 HLA-A HLX HOXC10 HOXC11 HOXC4
HOXC5 HOXC6 HOXC8 HOXC9 HOXD3 HOXD8 HPCAL1 HSD11B1 HSPA12A HSPA8P1 HSPA8P8 HTRA3 IFI30 IKBKB IL18R1 IL1R1 IL20RB INTS10 IP6K3 IRAK3 ITPKA JAKMIP2 KCTD3 KDM3B KDM5C
KIF25 KREMEN1 LINC02210 LINC02881 LMF1 LRCH2 LUM LXN MAP1A MAT2B MBNL3 MCTP2 MEIS1 MFSD1P1 MKI67P1 MMP2 MRFAP1 MT1A MT1L MYO3A NALF1 NIPAL3 NKD2 NR1H4 NR5A2
NTNG1 OR7E12P PAAF1 PARP3 PARVB PCBP3 PCBP4 PCDH7 PDCD7 PDE3B PDE4DIP PDE5A PDGFRA PEX6 PITX1 PKDCC PLAT PLAU PLCXD1 PLPPR2 PLXDC2 PRAF2 PRCD PSMB8 PSMB9
PTGER2 PTGS1 PWP2 PXDN PYGO1 PYROXD2 RARRES1 RASGRF2 REEP2 RMI2 ROBO2 RP11-1070B7.2 RP11-1070B7.3 RP11-159J3.1 RP11-288E14.2 RP11-371A22.1 RP11-834C11.12 RP11-85G20.2 RPL23AP1 RPL36AP15 RPS6KA2 RPS6KA6 RTKN S100PBP SATB2
SEC24A SEPTIN8 SERPING1 SH3RF3 SIMC1 SIPA1L1 SLC12A7 SLC12A8 SLC16A2 SLC2A10 SLC2A4RG SLC30A4 SLC43A3 SLC6A8 SLC7A2 SLFN11 SLITRK5 SMIM14 SNAP25 SOD2 SRRM3 STON1 SUSD3 SYTL2 TBX5
TCTN2 THNSL2 TIMP1 TMEM100 TMEM200B TNFSF12 TPST1 TRIM35 TRIM38 TRPA1 TSSC2 TYRP1 UBE2L6 UNC5C USP44 VAT1L VPS37A VWA5A WDR26 WIPF1 WT1 XXBAC-BCX105D18.9 ZFP30 ZFX ZNF714
